Set: gentamicin-5883
Species: Homo sapiens
Database: Harmonizome dataset CMAP Signatures of Differentially Expressed Genes for Small Molecules
Set type: small molecule perturbation
Association: gene-small molecule associations by differential expression of gene following small molecule perturbation
Measurement: gene expression by microarray

Increased expression (100):
APOBEC2, APOC4, APOM, ARHGAP35, AUTS2, BRF2, BTF3P12, CAMK4, CD58, CD6, CDC14A, CISH, CNIH3, CNPPD1, COL16A1, COL4A3, CPLANE1, CROCC, CRYGC, CSF1R, DDIT3, DDX28, DLX2, DNAL4, DNPH1,
DPF3, ERAP2, FLT3LG, FLT4, FZD10, GAS7, GEMIN8, GNA14, GPR37, HOXC5, HSPB6, IGHA1, INO80B, ITM2A, KCNJ5, KLHL4, LIMK2, LLGL1, LMAN1, LMO7, LRRK1, MAPK7, MBNL2, MBTPS1, MDM2,
MID1, MLLT10, MMP14, MYF5, MYRF, NEBL, NF2, NIPAL2, NOTCH4, NUDT6, OSMR, OTUB2, PACC1, PAOX, PASK, PATJ, PBX2, PDE4DIP, PIPOX, PKP3, PNMA8A, PTK7, PTPN22, RAB3IL1, RAD54B,
RARG, RCBTB2, RGS17, SAMSN1, SLC11A1, SLC17A5, SLC25A21, SLC35F6, SLCO3A1, SMARCD3, SPRYD7, TACC1, TAS2R10, TIMM50, TLE4, TM4SF5, TMEM121, TMEM53, TMPRSS4, TMT1A, TNFRSF25, TSPAN8, UGT8, ZNF222, ZNF500

Decreased expression (98):
- NPFFR1 (neuropeptide FF receptor 1)
- PID1 (phosphotyrosine interaction domain containing 1)
- ACADSB (acyl-CoA dehydrogenase short/branched chain)
- SLC4A2 (solute carrier family 4 member 2)
- CDKL3 (cyclin dependent kinase like 3)
- HERC3 (HECT and RLD domain containing E3 ubiquitin protein ligase 3)
- KRT31 (keratin 31)
- PIM2 (Pim-2 proto-oncogene, serine/threonine kinase)
- PLPPR4 (phospholipid phosphatase related 4)
- STAG3 (STAG3 cohesin complex component)
- H3C8 (H3 clustered histone 8)
- TRDMT1 (tRNA aspartic acid methyltransferase 1)
- CDT1 (chromatin licensing and DNA replication factor 1)
- DDX6 (DEAD-box helicase 6)
- TTC23 (tetratricopeptide repeat domain 23)
- ZNF675 (zinc finger protein 675)
- ANG (angiogenin)
- EYA4 (EYA transcriptional coactivator and phosphatase 4)
- ZNF263 (zinc finger protein 263)
- SLC12A9 (solute carrier family 12 member 9)
- MVP (major vault protein)
- PRMT7 (protein arginine methyltransferase 7)
- INO80D (INO80 complex subunit D)
- TMEM132A (transmembrane protein 132A)
- POLM (DNA polymerase mu)
- FAM53B (family with sequence similarity 53 member B)
- FAM174C (family with sequence similarity 174 member C)
- IL17RA (interleukin 17 receptor A)
- JCAD (junctional cadherin 5 associated)
- KIAA0753 (KIAA0753)
- THBS3 (thrombospondin 3)
- EVPL (envoplakin)
- SLC16A2 (solute carrier family 16 member 2)
- EN1 (engrailed homeobox 1)
- FRS3 (fibroblast growth factor receptor substrate 3)
- CA5BP1 (carbonic anhydrase 5B pseudogene 1)
- FOXC1 (forkhead box C1)
- NDE1 (nudE neurodevelopment protein 1)
- ATP7B (ATPase copper transporting beta)
- BRAF (B-Raf proto-oncogene, serine/threonine kinase)
- ODF2 (outer dense fiber of sperm tails 2)
- EDC3 (enhancer of mRNA decapping 3)
- TOMM22 (translocase of outer mitochondrial membrane 22)
- XPNPEP3 (X-prolyl aminopeptidase 3)
- CCNF (cyclin F)
- HOXA7 (homeobox A7)
- DHRS9 (dehydrogenase/reductase 9)
- GJA8 (gap junction protein alpha 8)
- LRFN3 (leucine rich repeat and fibronectin type III domain containing 3)
- FKBP1B (FKBP prolyl isomerase 1B)
- H1-3 (H1.3 linker histone, cluster member)
- PAK6 (p21 (RAC1) activated kinase 6)
- CCNT1 (cyclin T1)
- CNTNAP3B (contactin associated protein family member 3B)
- CDKN2D (cyclin dependent kinase inhibitor 2D)
- STARD13 (StAR related lipid transfer domain containing 13)
- PECR (peroxisomal trans-2-enoyl-CoA reductase)
- RAB3A (RAB3A, member RAS oncogene family)
- CHST8 (carbohydrate sulfotransferase 8)
- CCDC106 (coiled-coil domain containing 106)
- TMC7 (transmembrane channel like 7)
- ERF (ETS2 repressor factor)
- BATF3 (basic leucine zipper ATF-like transcription factor 3)
- TMEM209 (transmembrane protein 209)
- MED22 (mediator complex subunit 22)
- TNFSF13 (TNF superfamily member 13)
- DGKE (diacylglycerol kinase epsilon)
- OTUD3 (OTU deubiquitinase 3)
- PAN2 (poly(A) specific ribonuclease subunit PAN2)
- TEP1 (telomerase associated protein 1)
- PXMP4 (peroxisomal membrane protein 4)
- KLHL28 (kelch like family member 28)
- NRSN2 (neurensin 2)
- TRIM45 (tripartite motif containing 45)
- KATNIP (katanin interacting protein)
- H3C3 (H3 clustered histone 3)
- VN1R1 (vomeronasal 1 receptor 1)
- H2AC17 (H2A clustered histone 17)
- ZNF253 (zinc finger protein 253)
- OVGP1 (oviductal glycoprotein 1)
- ANAPC2 (anaphase promoting complex subunit 2)
- PRELID3A (PRELI domain containing 3A)
- BCL2L2 (BCL2 like 2)
- DHX57 (DExH-box helicase 57)
- PRPH (peripherin)
- PORCN (porcupine O-acyltransferase)
- CASZ1 (castor zinc finger 1)
- SNIP1 (Smad nuclear interacting protein 1)
- C1orf115 (chromosome 1 open reading frame 115)
- ARHGEF5 (Rho guanine nucleotide exchange factor 5)
- LYPD3 (LY6/PLAUR domain containing 3)
- DDX31 (DEAD-box helicase 31)
- RNF125 (ring finger protein 125)
- ZNF276 (zinc finger protein 276)
- ENTPD5 (ectonucleoside triphosphate diphosphohydrolase 5)
- OR7E47P (olfactory receptor family 7 subfamily E member 47 pseudogene)
- ZNF442 (zinc finger protein 442)
- MTERF4 (mitochondrial transcription termination factor 4)
